# CPC007 A375 6H-BRD-K05153001-10.0

Organism: Homo sapiens
Source: Enrichr library LINCS L1000 Chem Pert
Set type: genes differentially expressed after treatment with a drug or compound
Resource: https://clue.io/

Up-regulated or higher (110):
EDA, ESR1, APEH, MVB12B, KIF5C, NOSIP, ERAL1, CDV3, GABRA3, CRELD2, CACNG5, NRG1, PPP1CA, ARHGEF3, IGHM, XPNPEP2, BTBD3, CDHR1, UNC93B1, JPT2, REEP5, HNF4G, CDH3, AMZ2, AP2S1,
DTL, HDC, CCL25, ADH5, NR0B1, DICER1, HOMER2, FLJ42627, ACVR1, AKR1B1, C5, FOXRED2, ASRGL1, SIRT3, AAMDC, PKP3, PAX4, PMPCA, TRIM13, APOE, ZC3H7B, UTP14A, ST3GAL6, CBLL1, RHOV,
C2CD5, CCR9, ERLIN1, DCUN1D4, ZNF839, CEP72, KAT7, TLCD3A, CDKN2D, UBE2C, DPM2, FERRY3, CFH, FBXL12, NR0B2, BIRC2, KNG1, BTNL2, ADCY2, EPOR, ADCYAP1, GUCY1B1, ANP32A, PRY, NKAPD1,
KCNK5, CPD, CRTC1, ARHGAP19, NR2F6, RARB, ITGB3, CDC42EP1, HSD17B11, MNAT1, DNASE2, CEP76, HEMK1, ABCA4, CTBP2, LAP3, C11orf71, CACNA1G, PTK2B, AKT1, DLEC1, KHDRBS3, ANXA4, ITGBL1, APC2,
HSPH1, FOXG1, GRN, GTF2H3, HLF, PLCE1, SLC27A3, AASS, EZH2, TCERG1

Down-regulated or lower (36):
AAGAB ACAD8 ACKR4 AGXT APAF1 APPBP2 ASB1 ATXN7L1 BIRC5 CACNB1 CCL17 CHD3 COPB2 COX7B CROCCP3 CTSE DAXX DDR2 DEGS1 EGFR ELMO1 FCAR H2AC8 HROB ITGB4
LINC01565 LSR OXCT1 PCM1 POLG2 PRUNE1 PTK2 RPN1 STAT5B TDRD3 TMEM259
